Organism: Homo sapiens
Source: Enrichr library LINCS L1000 Chem Pert
Set type: genes differentially expressed after treatment with a drug or compound
Resource: https://clue.io/

Up-regulated or higher (52):
- HLA-DQA1 (major histocompatibility complex, class II, DQ alpha 1)
- SRGN (serglycin)
- RBKS (ribokinase)
- KRT19 (keratin 19)
- IFIT1 (interferon induced protein with tetratricopeptide repeats 1)
- CD24 (CD24 molecule)
- PON2 (paraoxonase 2)
- IPO13 (importin 13)
- TIMP3 (TIMP metallopeptidase inhibitor 3)
- BIRC2 (baculoviral IAP repeat containing 2)
- DDX17 (DEAD-box helicase 17)
- ISG15 (ISG15 ubiquitin like modifier)
- NTRK2 (neurotrophic receptor tyrosine kinase 2)
- OAT (ornithine aminotransferase)
- SYNM (synemin)
- SLC14A1 (solute carrier family 14 member 1 (Kidd blood group))
- FGFR2 (fibroblast growth factor receptor 2)
- PEX11A (peroxisomal biogenesis factor 11 alpha)
- CD69 (CD69 molecule)
- NOTCH1 (notch receptor 1)
- ADRB2 (adrenoceptor beta 2)
- CXCL14 (C-X-C motif chemokine ligand 14)
- HBE1 (hemoglobin subunit epsilon 1)
- FOS (Fos proto-oncogene, AP-1 transcription factor subunit)
- RAB11FIP1 (RAB11 family interacting protein 1)
- ABAT (4-aminobutyrate aminotransferase)
- CLDN3 (claudin 3)
- TM4SF1 (transmembrane 4 L six family member 1)
- DST (dystonin)
- ABCC5 (ATP binding cassette subfamily C member 5)
- FOXF2 (forkhead box F2)
- SATB1 (SATB homeobox 1)
- GSTA1 (glutathione S-transferase alpha 1)
- TBXA2R (thromboxane A2 receptor)
- ECM1 (extracellular matrix protein 1)
- VTCN1 (V-set domain containing T cell activation inhibitor 1)
- SERPINI1 (serpin family I member 1)
- MYLK (myosin light chain kinase)
- RNASE6 (ribonuclease A family member 6)
- IGL (immunoglobulin lambda locus)
- DHRS2 (dehydrogenase/reductase 2)
- ARID4B (AT-rich interaction domain 4B)
- SIRT3 (sirtuin 3)
- CHN1 (chimerin 1)
- NFATC3 (nuclear factor of activated T cells 3)
- ASNS (asparagine synthetase (glutamine-hydrolyzing))
- IFI44L (interferon induced protein 44 like)
- MYBL1 (MYB proto-oncogene like 1)
- LEF1 (lymphoid enhancer binding factor 1)
- NGRN (neugrin, neurite outgrowth associated)
- BEX1 (brain expressed X-linked 1)
- NPY1R (neuropeptide Y receptor Y1)

Down-regulated or lower (30):
AKR1B10, ALDH3B2, C1R, C1S, CXCL1, CXCL2, DUSP6, ENO2, FABP5, FAS, FBN2, FKBP11, GFPT2, GNAI1, GNAS, GRB10, IFRD2, LMO4, NIBAN1, PI3, PTX3, RGS2, S100A11, S100A9, SLPI,
SNAP25, TCN1, TRIB2, UCHL1, WFDC2

Gene set: LJP005 MCF7 3H-XMD16-144-0.37
